lisuride-5028
Homo sapiens, Harmonizome dataset CMAP Signatures of Differentially Expressed Genes for Small Molecules

Set type: small molecule perturbation
Association: gene-small molecule associations by differential expression of gene following small molecule perturbation
Measurement: gene expression by microarray

Increased expression (100):
- ABCC2 (ATP binding cassette subfamily C member 2)
- ABI2 (abl interactor 2)
- ADAMTS12 (ADAM metallopeptidase with thrombospondin type 1 motif 12)
- ADTRP (androgen dependent TFPI regulating protein)
- ALDH1L1 (aldehyde dehydrogenase 1 family member L1)
- ALOXE3 (arachidonate epidermal lipoxygenase 3)
- APBB2 (amyloid beta precursor protein binding family B member 2)
- AQP3 (aquaporin 3 (Gill blood group))
- ATN1 (atrophin 1)
- ATP2A3 (ATPase sarcoplasmic/endoplasmic reticulum Ca2+ transporting 3)
- BCAM (basal cell adhesion molecule (Lutheran blood group))
- C1QB (complement C1q B chain)
- CASP1 (caspase 1)
- CDC25C (cell division cycle 25C)
- CEP43 (centrosomal protein 43)
- CLCN6 (Cl-/H+ antiporter 6)
- CNN1 (calponin 1)
- CNTN1 (contactin 1)
- CRKL (CRK like proto-oncogene, adaptor protein)
- CYP1A1 (cytochrome P450 family 1 subfamily A member 1)
- CYP1B1 (cytochrome P450 family 1 subfamily B member 1)
- DDIT3 (DNA damage inducible transcript 3)
- DNMT3A (DNA methyltransferase 3 alpha)
- DOCK5 (dedicator of cytokinesis 5)
- DPY19L1P1 (DPY19L1 pseudogene 1)
- EPM2A (EPM2A glucan phosphatase, laforin)
- EPOR (erythropoietin receptor)
- ERN2 (endoplasmic reticulum to nucleus signaling 2)
- ETV5 (ETS variant transcription factor 5)
- EXOC6B (exocyst complex component 6B)
- FGD1 (FYVE, RhoGEF and PH domain containing 1)
- FLJ11292
- FMOD (fibromodulin)
- FRMD8 (FERM domain containing 8)
- FST (follistatin)
- FXYD5 (FXYD domain containing ion transport regulator 5)
- GMPR (guanosine monophosphate reductase)
- GRK5 (G protein-coupled receptor kinase 5)
- GRPR (gastrin releasing peptide receptor)
- GYG2 (glycogenin 2)
- H3C7 (H3 clustered histone 7)
- HAB1
- HIPK3 (homeodomain interacting protein kinase 3)
- HLA-DRB6 (major histocompatibility complex, class II, DR beta 6 (pseudogene))
- HOXB2 (homeobox B2)
- IKBKE (inhibitor of nuclear factor kappa B kinase subunit epsilon)
- ITCH (itchy E3 ubiquitin protein ligase)
- JADE2 (jade family PHD finger 2)
- JAK3 (Janus kinase 3)
- KCNH2 (potassium voltage-gated channel subfamily H member 2)
- KHK (ketohexokinase)
- KLHL22 (kelch like family member 22)
- KMT2A (lysine methyltransferase 2A)
- KRT16 (keratin 16)
- LCOR (ligand dependent nuclear receptor corepressor)
- LMF1 (lipase maturation factor 1)
- LMF2 (lipase maturation factor 2)
- LRRFIP1 (LRR binding FLII interacting protein 1)
- MAPK10 (mitogen-activated protein kinase 10)
- MARK4 (microtubule affinity regulating kinase 4)
- MINDY2 (MINDY lysine 48 deubiquitinase 2)
- MYH14 (myosin heavy chain 14)
- NOS1 (nitric oxide synthase 1)
- OVOL1 (ovo like transcriptional repressor 1)
- PAFAH2 (platelet activating factor acetylhydrolase 2)
- PPIL2 (peptidylprolyl isomerase like 2)
- PRB1 (proline rich protein BstNI subfamily 1)
- PRUNE2 (prune homolog 2 with BCH domain)
- PTP4A3 (protein tyrosine phosphatase 4A3)
- PTPN11 (protein tyrosine phosphatase non-receptor type 11)
- RASL11B (RAS like family 11 member B)
- RPL10L (ribosomal protein L10 like)
- RPL35A (ribosomal protein L35a)
- RUSC2 (RUN and SH3 domain containing 2)
- SCUBE3 (signal peptide, CUB domain and EGF like domain containing 3)
- SKP2 (S-phase kinase associated protein 2)
- SORT1 (sortilin 1)
- SPON2 (spondin 2)
- ST3GAL5 (ST3 beta-galactoside alpha-2,3-sialyltransferase 5)
- ST6GALNAC4 (ST6 N-acetylgalactosaminide alpha-2,6-sialyltransferase 4)
- STAB2 (stabilin 2)
- STC1 (stanniocalcin 1)
- TAB1 (TGF-beta activated kinase 1 (MAP3K7) binding protein 1)
- TBX5 (T-box transcription factor 5)
- TMT1A (thiol methyltransferase 1A)
- TNNT2 (troponin T2, cardiac type)
- TRA2A (transformer 2 alpha homolog)
- TRD (T cell receptor delta locus)
- TTLL3 (tubulin tyrosine ligase like 3)
- TUBA3C (tubulin alpha 3c)
- UCN (urocortin)
- USP12 (ubiquitin specific peptidase 12)
- USP22 (ubiquitin specific peptidase 22)
- VAC14 (VAC14 component of PIKFYVE complex)
- WSB1 (WD repeat and SOCS box containing 1)
- ZFP36L1 (ZFP36 like 1 zinc finger CCCH-type)
- ZNF16 (zinc finger protein 16)
- ZNF609 (zinc finger protein 609)
- ZNF614 (zinc finger protein 614)
- ZXDB (zinc finger X-linked duplicated B)

Decreased expression (99):
- SLC16A10 (solute carrier family 16 member 10)
- RNF121 (ring finger protein 121)
- SEC14L5 (SEC14 like lipid binding 5)
- TRPV6 (transient receptor potential cation channel subfamily V member 6)
- RUNDC3B (RUN domain containing 3B)
- GALK1 (galactokinase 1)
- TCP10L3 (t-complex 10 like 3 (pseudogene))
- FOXI1 (forkhead box I1)
- PPP6R2 (protein phosphatase 6 regulatory subunit 2)
- CUL9 (cullin 9)
- CBX7 (chromobox 7)
- RIGI (RNA sensor RIG-I)
- TRIM25 (tripartite motif containing 25)
- KIAA0319L (KIAA0319 like)
- CNGB3 (cyclic nucleotide gated channel subunit beta 3)
- OR12D2 (olfactory receptor family 12 subfamily D member 2)
- CD34 (CD34 molecule)
- THRAP3 (thyroid hormone receptor associated protein 3)
- PADI1 (peptidyl arginine deiminase 1)
- RNF122 (ring finger protein 122)
- MAP3K6 (mitogen-activated protein kinase kinase kinase 6)
- ORAI3 (ORAI calcium release-activated calcium modulator 3)
- HDAC5 (histone deacetylase 5)
- IFI27 (interferon alpha inducible protein 27)
- NBEAL2 (neurobeachin like 2)
- CNKSR1 (connector enhancer of kinase suppressor of Ras 1)
- TICAM1 (TIR domain containing adaptor molecule 1)
- PELI1 (pellino E3 ubiquitin protein ligase 1)
- MRPL52 (mitochondrial ribosomal protein L52)
- UPK3B (uroplakin 3B)
- EN2 (engrailed homeobox 2)
- KIF13A (kinesin family member 13A)
- SCGB2A2 (secretoglobin family 2A member 2)
- TSGA10 (testis specific 10)
- CDADC1 (cytidine and dCMP deaminase domain containing 1)
- LRRC20 (leucine rich repeat containing 20)
- HTR1E (5-hydroxytryptamine receptor 1E)
- CDK3 (cyclin dependent kinase 3)
- DIXDC1 (DIX domain containing 1)
- KLK5 (kallikrein related peptidase 5)
- ZMYM3 (zinc finger MYM-type containing 3)
- FAM131A (family with sequence similarity 131 member A)
- PACS1 (phosphofurin acidic cluster sorting protein 1)
- FAM120C (family with sequence similarity 120 member C)
- CHRM3 (cholinergic receptor muscarinic 3)
- MMP2 (matrix metallopeptidase 2)
- RAPGEFL1 (Rap guanine nucleotide exchange factor like 1)
- TCHH (trichohyalin)
- TWSG1 (twisted gastrulation BMP signaling modulator 1)
- A4GALT (alpha 1,4-galactosyltransferase (P1PK blood group))
- KLHL28 (kelch like family member 28)
- NUDT18 (nudix hydrolase 18)
- CNR2 (cannabinoid receptor 2)
- S100A9 (S100 calcium binding protein A9)
- SKI (SKI proto-oncogene)
- THBS3 (thrombospondin 3)
- PCDHB3 (protocadherin beta 3)
- MTERF4 (mitochondrial transcription termination factor 4)
- INO80D (INO80 complex subunit D)
- MTA2 (metastasis associated 1 family member 2)
- CSF1R (colony stimulating factor 1 receptor)
- MACO1 (macoilin 1)
- IFT140 (intraflagellar transport 140)
- ARHGEF10L (Rho guanine nucleotide exchange factor 10 like)
- TH (tyrosine hydroxylase)
- GMEB1 (glucocorticoid modulatory element binding protein 1)
- DUSP2 (dual specificity phosphatase 2)
- FBXL2 (F-box and leucine rich repeat protein 2)
- NPY5R (neuropeptide Y receptor Y5)
- ACAD10 (acyl-CoA dehydrogenase family member 10)
- PLA2G3 (phospholipase A2 group III)
- POM121L2 (POM121 transmembrane nucleoporin like 2)
- SPAG4 (sperm associated antigen 4)
- KCNN2 (potassium calcium-activated channel subfamily N member 2)
- GADD45G (growth arrest and DNA damage inducible gamma)
- CLGN (calmegin)
- A1CF (APOBEC1 complementation factor)
- LHPP (phospholysine phosphohistidine inorganic pyrophosphate phosphatase)
- ZNF701 (zinc finger protein 701)
- CDON (cell adhesion associated, oncogene regulated)
- SPINK5 (serine peptidase inhibitor Kazal type 5)
- NT5E (5'-nucleotidase ecto)
- PLA2G10 (phospholipase A2 group X)
- PLCD1 (phospholipase C delta 1)
- KLC2 (kinesin light chain 2)
- METTL25B (methyltransferase like 25B)
- LRFN3 (leucine rich repeat and fibronectin type III domain containing 3)
- ALPK1 (alpha kinase 1)
- ECHDC3 (enoyl-CoA hydratase domain containing 3)
- COPZ2 (coat protein complex I subunit zeta 2)
- TRABD (TraB domain containing)
- STAG3 (STAG3 cohesin complex component)
- STIM1 (stromal interaction molecule 1)
- UPP1 (uridine phosphorylase 1)
- KLHL26 (kelch like family member 26)
- LZTS3 (leucine zipper tumor suppressor family member 3)
- DRC9 (dynein regulatory complex subunit 9)
- ALOX15 (arachidonate 15-lipoxygenase)
- FAM76A (family with sequence similarity 76 member A)
